Gene list: CRCGN015_HEPG2_48H:M19
Species: Homo sapiens
Database: Harmonizome dataset Carcinogenome Chemical Perturbation Carcinogenicity Signatures
Description: mestranol 97.87 um perturbation at 48 h in HEPG2 (Carcinogenome)
Set type: small molecule perturbation
Association: gene-small molecule perturbation associations by differential expression of gene following small molecule perturbation
Measurement: gene expression by L1000 assay

Increased expression (14):
- ANO10 (anoctamin 10)
- BAD (BCL2 associated agonist of cell death)
- EVL (Enah/Vasp-like)
- EAPP (E2F associated phosphoprotein)
- LOC114841035 (uncharacterized LOC114841035)
- FAU (FAU ubiquitin like and ribosomal protein S30 fusion)
- FSD1 (fibronectin type III and SPRY domain containing 1)
- COX8A (cytochrome c oxidase subunit 8A)
- POLR2G (RNA polymerase II subunit G)
- EEF1B2 (eukaryotic translation elongation factor 1 beta 2)
- MCUB (mitochondrial calcium uniporter dominant negative subunit beta)
- KATNA1 (katanin catalytic subunit A1)
- TRMT112 (tRNA methyltransferase activator subunit 11-2)
- ATP6V0E2 (ATPase H+ transporting V0 subunit e2)

Decreased expression (9):
- HACD3 (3-hydroxyacyl-CoA dehydratase 3)
- CETN3 (centrin 3)
- SLC25A13 (solute carrier family 25 member 13)
- FBXL12 (F-box and leucine rich repeat protein 12)
- AKR7A2 (aldo-keto reductase family 7 member A2)
- AKR7A3 (aldo-keto reductase family 7 member A3)
- MAFF (MAF bZIP transcription factor F)
- TP53BP1 (tumor protein p53 binding protein 1)
- RAB11A (RAB11A, member RAS oncogene family)
